# Ipatasertib_NCI-H2122

Organism: Homo sapiens
Source: Harmonizome dataset Tahoe Therapeutics Tahoe 100M Perturbation Atlas
Set type: drug perturbation
Association: gene-drug perturbation associations by differential expression of gene following drug perturbation
Measurement: gene expression by RNA-seq

Ipatasertib perturbation in NCI-H2122 cell line (Tahoe Therapeutics)

Increased expression (100):
- PITPNC1 (phosphatidylinositol transfer protein cytoplasmic 1)
- PDE4D (phosphodiesterase 4D)
- GAPDH (glyceraldehyde-3-phosphate dehydrogenase)
- RPS6 (ribosomal protein S6)
- NDRG1 (N-myc downstream regulated 1)
- PABPC1 (poly(A) binding protein cytoplasmic 1)
- STC1 (stanniocalcin 1)
- GBE1 (1,4-alpha-glucan branching enzyme 1)
- TXNRD1 (thioredoxin reductase 1)
- BPTF (bromodomain PHD finger transcription factor)
- RPL31 (ribosomal protein L31)
- TMSB10 (thymosin beta 10)
- ZNF292 (zinc finger protein 292)
- MT2A (metallothionein 2A)
- VIM (vimentin)
- DOCK5 (dedicator of cytokinesis 5)
- IMMP2L (inner mitochondrial membrane peptidase subunit 2)
- RPL5 (ribosomal protein L5)
- RERE (arginine-glutamic acid dipeptide repeats)
- PGK1 (phosphoglycerate kinase 1)
- RPS3 (ribosomal protein S3)
- HLA-B (major histocompatibility complex, class I, B)
- ASPH (aspartate beta-hydroxylase)
- NR3C1 (nuclear receptor subfamily 3 group C member 1)
- ELL2 (elongation factor for RNA polymerase II 2)
- AKAP13 (A-kinase anchoring protein 13)
- KRT17 (keratin 17)
- RPS12 (ribosomal protein S12)
- HMGA1 (high mobility group AT-hook 1)
- ERRFI1 (ERBB receptor feedback inhibitor 1)
- ATXN1 (ataxin 1)
- RPLP1 (ribosomal protein lateral stalk subunit P1)
- PTPRM (protein tyrosine phosphatase receptor type M)
- FTL (ferritin light chain)
- SIPA1L1 (signal induced proliferation associated 1 like 1)
- PKM (pyruvate kinase M1/2)
- PRKCA (protein kinase C alpha)
- CTNNA1 (catenin alpha 1)
- DOCK4 (dedicator of cytokinesis 4)
- FTH1 (ferritin heavy chain 1)
- SERPINE2 (serpin family E member 2)
- MKLN1 (muskelin 1)
- MED13L (mediator complex subunit 13L)
- TBC1D22A (TBC1 domain family member 22A)
- RPL19 (ribosomal protein L19)
- SMYD3 (SET and MYND domain containing 3)
- DCBLD2 (discoidin, CUB and LCCL domain containing 2)
- WDFY3 (WD repeat and FYVE domain containing 3)
- RPL12 (ribosomal protein L12)
- PCBP2 (poly(rC) binding protein 2)
- ARL6IP1 (ARL6 interacting reticulophagy regulator 1)
- RPL35A (ribosomal protein L35a)
- SLC25A37 (solute carrier family 25 member 37)
- RPS8 (ribosomal protein S8)
- RPS19 (ribosomal protein S19)
- ZSWIM6 (zinc finger SWIM-type containing 6)
- NF1 (neurofibromin 1)
- ZKSCAN1 (zinc finger with KRAB and SCAN domains 1)
- PMEPA1 (prostate transmembrane protein, androgen induced 1)
- ERC2 (ELKS/RAB6-interacting/CAST family member 2)
- EIF1 (eukaryotic translation initiation factor 1)
- HIVEP2 (HIVEP zinc finger 2)
- TNRC6B (trinucleotide repeat containing adaptor 6B)
- ACTN1 (actinin alpha 1)
- ARID2 (AT-rich interaction domain 2)
- EIF3A (eukaryotic translation initiation factor 3 subunit A)
- CUX1 (cut like homeobox 1)
- KMT2C (lysine methyltransferase 2C)
- NCOR1 (nuclear receptor corepressor 1)
- TRIO (trio Rho guanine nucleotide exchange factor)
- TPT1 (tumor protein, translationally-controlled 1)
- RPL28 (ribosomal protein L28)
- CDKAL1 (CDKAL1 threonylcarbamoyladenosine tRNA methylthiotransferase)
- PPIG (peptidylprolyl isomerase G)
- TAS2R14 (taste 2 receptor member 14)
- JMJD1C (jumonji domain containing 1C)
- RPL11 (ribosomal protein L11)
- CANX (calnexin)
- GPC6 (glypican 6)
- RAD51B (RAD51 paralog B)
- NCKAP1 (NCK associated protein 1)
- ERO1A (endoplasmic reticulum oxidoreductase 1 alpha)
- LUC7L3 (LUC7 like 3 pre-mRNA splicing factor)
- SREBF2 (sterol regulatory element binding transcription factor 2)
- RPLP0 (ribosomal protein lateral stalk subunit P0)
- CSTB (cystatin B)
- TRIP12 (thyroid hormone receptor interactor 12)
- TMOD3 (tropomodulin 3)
- ZMYM2 (zinc finger MYM-type containing 2)
- MYO1D (myosin ID)
- RABGAP1L (RAB GTPase activating protein 1 like)
- RAB7A (RAB7A, member RAS oncogene family)
- RPL30 (ribosomal protein L30)
- BRAF (B-Raf proto-oncogene, serine/threonine kinase)
- PRKCE (protein kinase C epsilon)
- SLC7A11 (solute carrier family 7 member 11)
- FLNB (filamin B)
- ATP2B1 (ATPase plasma membrane Ca2+ transporting 1)
- AGFG1 (ArfGAP with FG repeats 1)
- TNPO1 (transportin 1)

Decreased expression (100):
- LMO7 (LIM domain 7)
- ITGA2 (integrin subunit alpha 2)
- CEMIP (cell migration inducing hyaluronidase 1)
- LAMC2 (laminin subunit gamma 2)
- HSP90AA1 (heat shock protein 90 alpha family class A member 1)
- RAB11FIP1 (RAB11 family interacting protein 1)
- PLAUR (plasminogen activator, urokinase receptor)
- MYO1E (myosin IE)
- SMOC1 (SPARC related modular calcium binding 1)
- CD55 (CD55 molecule (Cromer blood group))
- SVIL (supervillin)
- FOXO1 (forkhead box O1)
- CMIP (c-Maf inducing protein)
- LAMB3 (laminin subunit beta 3)
- RESF1 (retroelement silencing factor 1)
- SDCBP2 (syndecan binding protein 2)
- MDM2 (MDM2 proto-oncogene)
- F3 (coagulation factor III, tissue factor)
- IGF1R (insulin like growth factor 1 receptor)
- MUC16 (mucin 16, cell surface associated)
- SGMS2 (sphingomyelin synthase 2)
- KLF5 (KLF transcription factor 5)
- MMAB (metabolism of cobalamin associated B)
- INPP4B (inositol polyphosphate-4-phosphatase type II B)
- SEMA3C (semaphorin 3C)
- HNRNPU (heterogeneous nuclear ribonucleoprotein U)
- ASAP2 (ArfGAP with SH3 domain, ankyrin repeat and PH domain 2)
- PARD6B (par-6 family cell polarity regulator beta)
- BMAL2 (basic helix-loop-helix ARNT like 2)
- AFDN (afadin, adherens junction formation factor)
- ANXA2 (annexin A2)
- SENP5 (SUMO specific peptidase 5)
- FXR1 (FMR1 autosomal homolog 1)
- PALLD (palladin, cytoskeletal associated protein)
- RBM47 (RNA binding motif protein 47)
- EPB41L5 (erythrocyte membrane protein band 4.1 like 5)
- GLUL (glutamate-ammonia ligase)
- STEAP4 (STEAP4 metalloreductase)
- CEACAM6 (CEA cell adhesion molecule 6)
- OCLN (occludin)
- CAMTA1 (calmodulin binding transcription activator 1)
- GPCPD1 (glycerophosphocholine phosphodiesterase 1)
- MYO10 (myosin X)
- ATOSA (atos homolog A)
- EWSR1 (EWS RNA binding protein 1)
- ARHGAP21 (Rho GTPase activating protein 21)
- PELI1 (pellino E3 ubiquitin protein ligase 1)
- ARFGEF1 (ARF guanine nucleotide exchange factor 1)
- ZFAND6 (zinc finger AN1-type containing 6)
- TJP2 (tight junction protein 2)
- TC2N (tandem C2 domains, nuclear)
- TNFRSF10B (TNF receptor superfamily member 10b)
- LIMCH1 (LIM and calponin homology domains 1)
- OXSR1 (oxidative stress responsive kinase 1)
- YME1L1 (YME1 like 1 ATPase)
- WASL (WASP like actin nucleation promoting factor)
- USP3 (ubiquitin specific peptidase 3)
- FBXO34 (F-box protein 34)
- CYP3A5 (cytochrome P450 family 3 subfamily A member 5)
- ANO6 (anoctamin 6)
- LGALS3 (galectin 3)
- PICALM (phosphatidylinositol binding clathrin assembly protein)
- ERBB3 (erb-b2 receptor tyrosine kinase 3)
- GPRC5A (G protein-coupled receptor class C group 5 member A)
- MYO6 (myosin VI)
- HSP90B1 (heat shock protein 90 beta family member 1)
- SETX (senataxin)
- KCNH8 (potassium voltage-gated channel subfamily H member 8)
- EZR (ezrin)
- PDLIM5 (PDZ and LIM domain 5)
- ANKRD36C (ankyrin repeat domain 36C)
- MXD1 (MAX dimerization protein 1)
- JMY (junction mediating and regulatory protein, p53 cofactor)
- IQGAP1 (IQ motif containing GTPase activating protein 1)
- ZBTB43 (zinc finger and BTB domain containing 43)
- PHF3 (PHD finger protein 3)
- CEACAM5 (CEA cell adhesion molecule 5)
- CPEB3 (cytoplasmic polyadenylation element binding protein 3)
- FGD6 (FYVE, RhoGEF and PH domain containing 6)
- MAML2 (mastermind like transcriptional coactivator 2)
- PPP2R5A (protein phosphatase 2 regulatory subunit B'alpha)
- SAMD4A (sterile alpha motif domain containing 4A)
- WDR26 (WD repeat domain 26)
- SETD2 (SET domain containing 2, histone lysine methyltransferase)
- DSG2 (desmoglein 2)
- MEF2A (myocyte enhancer factor 2A)
- YBX3 (Y-box binding protein 3)
- GOLGA4 (golgin A4)
- VCL (vinculin)
- MRPS6 (mitochondrial ribosomal protein S6)
- TCF7L2 (transcription factor 7 like 2)
- TBC1D8 (TBC1 domain family member 8)
- SLK (STE20 like kinase)
- RBFOX2 (RNA binding fox-1 homolog 2)
- GLG1 (golgi glycoprotein 1)
- JUP (junction plakoglobin)
- GRB10 (growth factor receptor bound protein 10)
- LRRFIP2 (LRR binding FLII interacting protein 2)
- PNRC1 (proline rich nuclear receptor coactivator 1)
- KLC1 (kinesin light chain 1)
